BRD-K37393297_1-(3,4-Dihydroxy-phenyl)-2-(4,6-dimethyl-pyrimidin-2-ylsulfanyl)-ethanone_VCAP_24.0_h_10.0_um
Homo sapiens, Harmonizome dataset LINCS L1000 CMAP Signatures of Differentially Expressed Genes for Small Molecules

Set type: small molecule perturbation
Association: gene-small molecule associations by differential expression of gene following small molecule perturbation
Measurement: gene expression by L1000 assay

Increased expression (18):
- UBR7 (ubiquitin protein ligase E3 component n-recognin 7)
- EIF5A (eukaryotic translation initiation factor 5A)
- CYTL1 (cytokine like 1)
- SV2C (synaptic vesicle glycoprotein 2C)
- PNMA2 (PNMA family member 2)
- ENPP1 (ectonucleotide pyrophosphatase/phosphodiesterase 1)
- RPS5 (ribosomal protein S5)
- CDKN1B (cyclin dependent kinase inhibitor 1B)
- FOLR1 (folate receptor alpha)
- CYFIP2 (cytoplasmic FMR1 interacting protein 2)
- PENK (proenkephalin)
- TSPAN13 (tetraspanin 13)
- TNPO1 (transportin 1)
- UGCG (UDP-glucose ceramide glucosyltransferase)
- TSPAN3 (tetraspanin 3)
- RUNX3 (RUNX family transcription factor 3)
- KCTD12 (potassium channel tetramerization domain containing 12)
- PLK1 (polo like kinase 1)

Decreased expression (29):
MME, GCLC, AZGP1, GLRX, GPRC5B, KRT15, PSAP, POLR1D, ITGA4, FGFR2, KLK8, SNX10, 1060P11.3, FABP4, PLPP3, HSD11B1, IFI16, KDR, TM9SF3, LPAR6, SLC5A3, RGCC, TFAP2A, TMSB15A, MYOF,
MDFIC, ARL4C, KRT23, SFRP1
